Silenced gene: PPP1R3F
Species: Homo sapiens
Database: CM4AI KOLF21J CRISPRi Gene Perturbation Atlas, Harmonizome

Up-regulated genes (251):
SCN2B, GSTT4, SPACA3, IP6K2, LY6G6C, ANKRD33, TOMM20L, GPRC5D, TCN1, NRBP1, TMEM177, SLC6A17, LRRC43, ABCC12, NOTCH2NLR, GALNT10, ARHGAP40, TEKT2, ADSS2, PLAGL2, EQTN, BTK, CHST13, SSH1, ACKR4,
GFI1, GPR37L1, CDKL5, TCP11, SMPD3, VCX3A, TMEM131L, SART3, ATP1A4, SLC52A1, STK17A, SNTN, NBPF8, COX11, LRRC15, ARHGAP15, PEX11A, THBD, ELF4, NIPAL4, AHRR, CPS1, SLC39A2, SRCAP, PRDM13,
SLC6A20, TRIM10, VEGFA, CIMIP4, MSX1, XAF1, HHLA2, COX8A, SLC4A1, WNT11, MAML1, ALOXE3, BSND, NRSN1, ADAM7, LHX6, FGF6, KLHL6, TMEM271, PCDHA2, APOBEC3A, RHOXF2, LIPK, SLC2A2, NIM1K,
CCDC170, PTTG2, EDAR, SMIM41, TUBA4B, RAB40AL, FMO2, PTH1R, CCDC169, SERPINA10, GFM2, SCN3A, PDZRN4, GLYATL1B, NNMT, MKS1, FAM149B1, CPA3, HAO2, GAGE10, OSR2, CA10, DNAAF1, ANKRD55, P2RY13,
ST6GALNAC1, MPO, TMEM191B, POFUT2, PROC, PTGER1, FADS6, NIFK, PCYT1B, NKAP, MT1F, C10orf67, LRRC63, SLC2A3, GAD2, SAA2, ITGB3, TSC22D4, TPTE, CYP4F12, MISP, ARRDC4, CNTNAP4, UTS2, PLVAP,
OPRL1, DMBX1, TBC1D10C, CA9, NKPD1, SLITRK1, NR1I2, ARL14EPL, ITGA7, CDIN1, TEKT5, TMPRSS12, PARP10, MAB21L1, H2BW1, CHIT1, KCNB1, OR5P2, SPATS2L, FOXRED2, IL17C, APPL1, GOLGA6B, S1PR4, PRRT1,
TBC1D21, BTC, OR9A4, ELOVL5, IRX5, MAGEB17, HHIPL2, PHOX2A, MPIG6B, PCDHGA9, ECEL1, SPDYE9, ZC3H12D, IL1R1, SIRT1, CLEC12A, CD19, DSG3, KLHL1, PCDH9, C5AR2, MAGEA4, SLC25A31, CDH9, TEX55,
H2AC12, ULBP1, RBBP4, MOB1B, RASAL2, CFAP45, PRELP, UPK1B, THPO, MS4A18, MORN5, ORM2, KRT15, MAGED1, SLC35G6, FBXO7, CD177, LCN10, COL4A5, KCNAB1, ACR, RAD21L1, MTIF2, COL13A1, DOK2,
STING1, KLF1, LY6S, MAEL, POLR1H, HPS4, PCDHGA2, CACNB4, ABRA, MTA1, CIAO2B, CPED1, DPM2, CALCA, CABCOCO1, PLEC, GOLGA8H, DNAAF8, UPK1A, SNAPC1, MLANA, GPR75, MYO1A, ATG14, PSD2,
GSTA1, ASGR2, N4BP2L1, LOC124903317, H2BC3, TEKTL1, SPINK13, FSHR, WDR64, LIX1, GARIN1A, PTGS1, ARHGEF3, SPECC1L, COLEC10, SLC25A26, POLE, SORD, CDC6, PTGFR, TMC2, RSPO1, SLC17A8, HAMP, TAFA4,
RTL5
